Gene list: MGS981 Murine age9wk heart angiotensin 2 treated 3days v WT GSE59437
Species: Mus musculus
Database: Enrichr library SysMyo Muscle Gene Sets
Study: GSE59437
Set type: genes differentially expressed in disease samples or models against controls
Resource: http://sys-myo.rhcloud.com/

Up-regulated or higher (191):
1810014B01Rik, 2200002D01Rik, Acta1, Actn1, Actr3, Adam8, Adamtsl2, Adcy7, AI839979, Akr1a1, Aldh1a2, Ankrd1, Anln, Arg1, Arpc4, Aspn, Atf3, Atp8b1, Baalc, Bgn, Birc5, Bub1b, C1qtnf6, Calr, Capg,
Ccn1, Ccn2, Ccna2, Ccnb2, Ccr1, Ccr2, Cd72, Cdca3, Cdca8, Cdk1, Cdkn3, Cidea, Cilp, Ckap2l, Ckap4, Clu, Col15a1, Col18a1, Col4a1, Col4a2, Col5a1, Col5a2, Col6a2, Col6a3, Col8a1,
Colgalt1, Cotl1, Coxfa4l3, Cpeb1, Crlf1, Csrp2, Cx3cr1, Cytip, Ddost, Depp1, Dera, Des, Dnajb11, Dpysl3, Edem1, Egr2, Eif4ebp1, Emilin1, Enpp1, F2r, Fads3, Fbln2, Fbn1, Fgl2, Fhl1,
Fibin, Fignl1, Fkbp11, Flot1, Fstl1, Fstl3, G6pdx, Gadd45g, Gclm, Gdf15, Gm13889, Gpr153, Gpx7, Grn, Hbegf, Hif1a, Hmox1, Hpgds, Hsp25-ps1, Hsp90b1, Hspa1b, Dap, Ier3, Ier5, Ifi30,
Igfbp7, Il13ra1, Il4ra, Inhba, Itgb1, Jun, Kcne4, Kdelr2, Lcn2, Lgals1, Lgals3, Lgmn, Lox, Loxl1, Loxl2, Loxl3, Lpar1, Ltbp2, Lypd8l, Maged2, Med9os, Meox1, Mfap5, Mpeg1, Msn,
Mtpn, Mybpc2, Myh7, Myo1c, Myof, Nckap1l, Nmrk2, Nr4a1, Nuf2, P2ry6, P4hb, Pbk, Pcolce, Pdia4, Pdia6, Pdk4, Pdlim1, Pdlim7, Pfn1, Phlda1, Plod2, Pmepa1, Ppic, Prmt2, Psat1,
Rcn3, Rhobtb1, Rnf149, Rnh1, Rpl13a, Rrbp1, Rrm2, Sdf2l1, Serp1, Serpinb6b, Serpine1, Serpinh1, Spp1, Slc39a1, Smc2, Socs3, Sparc, Spcs3, Srpx2, Ssr3, Stard3nl, Syt12, Tacc3, Tgfbi, Thbs1,
Thbs4, Thy1, Timp1, Tlr13, Tmed3, Tmem176b, Tmem45a, Tnc, Top2a, Trem2, Tro, Tubb6, Txndc5, Uchl1, Upp1, Vcan
